Gene set: MCF7 DANUSERTIB 100NM 24H
Species: Homo sapiens
Database: Enrichr library Sciplex Drug Perturbation Signatures 2025
Set type: genes differentially expressed after treatment with a drug or compound
Resource: https://jaspar.elixir.no/

Up-regulated or higher (498):
AAK1, ABL2, ACER2, ACTR3, ADAMTS19, ADAR, ADCY9, ADISSP, AEBP2, AHDC1, AHI1, AK1, AKAP8, ANKRD52, AP1B1, AP1S3, AP3B1, AP4S1, ARFGEF2, ARHGAP12, ARHGAP21, ARHGAP29, ARHGEF3, ARID4A, ARIH1,
ARMH3, ARRB1, ASH1L, ATOSA, ATP2A2, ATP2A3, ATP2C1, ATP5F1B, ATP5F1E, ATRX, ATXN7, AUP1, AVL9, B2M, BASP1, BCAP31, BCAS3, BCAS4, BMPR1A, BMPR2, BRAF, BRD9, BRWD1, BTAF1, BTBD9,
CA12, CA8, CABLES1, CADM1, CALCR, CALM2, CAMK2D, CAMKMT, CANX, CAPN7, CAPNS1, CASK, CBFB, CBR4, CCDC91, CCNY, CCT5, CCT7, CD63, CDKAL1, CDPF1, CDYL, CELF1, CERS6, CERT1,
CFH, CHD8, CHD9, CLASRP, CLDN4, CLTC, CLU, CMBL, CNKSR3, CNNM4, COMMD10, COPG2, CSAD, CSNK1A1, CSPP1, CTNNBL1, CTSA, CTSD, CUX1, CXXC5, DCDC2, DCLK1, DCP2, DDAH1, DDB2,
DDI2, DDX41, DFFA, DHCR7, DMWD, DNAJB6, DNAJC5, DNM2, DOCK1, DOCK8, DPH6, DPYD, DRAM1, DTNA, DZANK1, E2F6, EEIG1, EHMT1, EIF4G3, ELOVL7, ELP2, EMC3, ENOX2, ENPEP, EPB41L5,
EPC2, EPCAM, EPRS1, ERO1A, ETFA, FAM193A, FAM50A, FANK1, FBXO34, FBXW11, FERMT2, FGF13, FIGN, FLNB, FNBP1, FNBP4, FOCAD, FOXN3, FRAS1, FREM2, FRMD5, FUT8, FXYD3, FZR1, GALNT15,
GAN, GATAD2A, GATAD2B, GCLC, GDE1, GDF15, GK5, GNA14, GNAI3, GNB1, GOLGA4, GPATCH2, GPC6, GPHN, GPHRA, GPRC5A, GREB1L, GSK3B, GSPT1, GSTM3, GTF2I, GTF3C4, GULP1, H2AC6, H2BC5,
H2BC8, H3C4, HACD2, HADHB, HECTD1, HERC4, HLCS, HM13, HS6ST3, HSDL2, HYCC2, IFI6, IGF1R, IGFBP4, IKZF2, INTS6, IRS1, IRX2, ITGA2, ITGA3, ITGAV, ITGB5, ITPR2, ITPRID2, ITSN2,
KDM4C, KDM6A, KIAA1217, KIAA1549, KIF5B, KLF9, KLHDC10, KPNA3, KPNA4, KRT18, KRT19, KRT8, LAPTM4A, LARGE1, LARP1, LARP4, LCOR, LGALS12, LGALS3, LLGL2, LMBR1, LMX1B, LRCH3, LRP1B, LSG1,
LTBP1, LURAP1L, LYPD6, LYPD6B, MACO1, MACROD2, MACROH2A1, MAL2, MALRD1, MAN1A1, MAP4K3, MAPK1, MARCHF5, MARK3, MAST4, MAVS, MB21D2, MBTD1, MCC, MCCC2, MCM3AP, MDGA2, MDM2, MED15, METTL9,
MFGE8, MGAT4A, MGLL, MICU1, MMAB, MPHOSPH8, MSH3, MSI2, MTREX, MYH14, MYL12A, MYL12B, MYO5A, MYO6, MYOF, NAV1, NAV2, NCBP2, NCOA3, NDUFAF6, NDUFS4, NDUFV3, NEDD4L, NFAT5, NFATC2,
NFE2L2, NFX1, NHERF1, NIPBL, NLK, NR3C1, NR6A1, NUBPL, NUFIP2, NUP210L, NUP98, OLA1, OSBP2, OSBPL1A, OTUB1, P4HB, PACS1, PALLD, PATJ, PCNP, PDGFA, PDIA5, PDLIM1, PDS5A, PDS5B,
PGCKA1, PGR, PHACTR4, PHF21A, PHYKPL, PI4KB, PIK3C2A, PIP5K1A, PITPNA, PKM, PLCB1, PLOD2, PLXDC2, PNPT1, POLH, PPM1D, PPP1CA, PPP2CB, PPP4R3A, PREX1, PRMT9, PSEN1, PSMA3, PSMD1, PSMD14,
PSMD4, PSME4, PTDSS2, PTK2, PTPN13, PTPN2, PTPRK, PTTG1IP, PUM2, QRICH1, RAB10, RAB11FIP1, RAB3GAP1, RAB6A, RAB7A, RABEP1, RABGAP1L, RAPGEF2, RBL2, RBM10, RBM4, RBM47, RBPJ, REEP3, RGS6,
RHOBTB3, RLF, RNASE3, RNF10, RPL11, RPL37, RPS6KA2, RPS6KB1, SACK1H, SAMD12, SATB2, SBNO1, SCAF8, SCCPDH, SCD5, SDC4, SEC31A, SEM1, SEMA4B, SENP5, SEPTIN9, SERINC5, SESN1, SESN2, SFPQ,
SGMS1, SGPP1, SGSM2, SH3D19, SHANK2, SHB, SIL1, SIPA1L1, SKAP2, SLC11A2, SLC12A2, SLC19A2, SLC27A4, SLC35F5, SLC37A1, SLC39A11, SLC7A6, SLK, SMAD3, SMG6, SORCS1, SOS1, SPATS2, SPCS3, SPG21,
SPINT2, SPPL2A, SPTSSB, SQSTM1, SREBF2, SRPK1, SRPK2, SSBP2, SSH2, ST14, STARD13, STC2, STK10, STRBP, STRN, STRN3, STX8, STXBP5, SULT2B1, SUMO2, SVIL, SYTL2, TACSTD2, TAF15, TAF7,
TAOK1, TAPBP, TBC1D12, TBC1D8, TBK1, TCERG1, TCF12, TEAD1, TENM3, TENT5A, THOC2, THSD4, TM7SF3, TMEM131, TMEM64, TNFAIP8, TNPO1, TNRC6C, TOB1, TOGARAM1, TOM1L2, TOMM70, TOP6BL, TPD52, TPM4,
TRAF3, TRAPPC9, TRIB3, TRIM37, TRIP12, TSC22D2, TSLIG1, UBAP2, UBE2E2, UBE2H, UBE2K, UBE2Z, UBL4A, UBR1, UBR5, UGDH, UIMC1, USP3, USP32, USP33, USP34, VAV3, VCP, VDAC1, VGLL4,
VKORC1L1, VMP1, VPS13B, WDFY3, WDR11, WDR70, WNK1, WWP1, XBP1, XRN2, YWHAZ, ZBTB43, ZFAND6, ZHX3, ZMYM5, ZNF141, ZNF251, ZNF407, ZNF609, ZNF721, ZNRF1, ZSWIM6, ZZZ3

Down-regulated or lower (497):
ABCB9, ACBD6, ACSL3, ACTG1, ADCY1, ADGRG6, ADGRV1, ADIPOR2, AGO3, AGTPBP1, AHCYL1, AK7, AKAP1, AKAP9, ALMS1, AMIGO2, ANKFY1, ANKIB1, ANKRD11, ANKS1B, ANO10, ANXA2, AP2S1, APBB2, APOD,
ARF1, ARFGEF1, ARFIP1, ARID2, ARID4B, ARPC2, ASF1B, ASPM, ATAD2, ATG10, ATP2B1, ATP8A2, ATRNL1, ATXN1, AUTS2, BAZ1B, BCAS1, BCL7C, BCLAF1, BMP7, BPTF, BRCA1, BRCA2, BRD3, BRI3BP,
BRIP1, BTBD7, CABIN1, CALM1, CALR, CAPZB, CASP8AP2, CBFA2T2, CBX5, CCDC124, CCDC14, CCND1, CCT3, CD81, CDH18, CDK13, CDK17, CDK4, CDK6, CDT1, CELSR2, CENPB, CENPF, CENPP, CEP128,
CHD1L, CHLSN, CLSPN, CMIP, COA1, COPE, COX6B1, CPA6, CREB3L2, CREG1, CRTC1, CRYBG1, CSDE1, CTNNA3, CYRIB, DAG1, DCAF4, DCAF7, DDX6, DEK, DHCR24, DHDDS, DHRS7B, DIAPH3, DIP2A,
DIP2C, DLC1, DLG1, DNAAF9, DNASE2, DSPP, DST, DTNB, DTNBP1, DYNC2I2, ECPAS, EEF1A1, EEF2, EEIG2, EIF3H, EIF4G1, EML4, EMP2, ENAH, ENO1, ENOSF1, EPB41L2, EPHA4, EPHA7, ERBB4,
ESYT1, EVL, EXT1, FANCA, FANCI, FAU, FGF12, FHIP1A, FKBP4, FKBP5, FLNA, FOXJ3, FTSJ3, GAPDH, GAREM1, GAS2L3, GCC2, GDI2, GFRA1, GGA2, GNG5, GNPDA1, GOLGA2, GOLGB1, GPX4,
GREB1, GRHL2, H3-3B, H4C3, HDLBP, HEATR6, HELLS, HELZ, HIPK2, HLA-E, HMCES, HMCN1, HMGN1, HNRNPA1, HNRNPA2B1, HNRNPA3, HNRNPD, HNRNPUL1, HP1BP3, HS3ST3A1, HSP90AA1, HSP90AB1, HSPA5, HSPA9, HSPB1,
IDH2, IGFBP5, IMMP2L, INSR, INTS2, IQANK1, IQGAP1, ITGB1, ITGB4, ITGB6, ITM2B, JAK1, JARID2, JUP, KBTBD2, KCNJ3, KCNMA1, KDELR2, KDM2B, KHDC4, KHDRBS1, KIF11, KMT2A, KMT2E, KPNA1,
KPNA6, KYNU, LDAH, LDLR, LGR4, LNPEP, LOC112694756, LRRFIP2, LSR, MAGI3, MAP3K3, MAP3K5, MAP7, MAPK1IP1L, MARCKS, MAU2, MCM10, MCM4, MDM4, MED13L, MFSD11, MKI67, MLLT10, MLLT3, MPP7,
MRPL13, MTDH, MTHFD1L, MYO16, MYO1E, N4BP2, NAALADL2, NCAM2, NCKAP5, NCOA2, NCOR2, NDUFB2, NEBL, NECTIN2, NHS, NHSL1, NIN, NIPAL2, NPC1, NPDC1, NPLOC4, NPNT, NRIP1, NRP1, NTN1,
NUCKS1, NUMA1, OAZ1, OPA3, OS9, PABPC1, PARD3, PARD6B, PARK7, PARN, PARP4, PBX1, PBX3, PCBP2, PCDH7, PCED1B, PCNX4, PDXK, PFKFB3, PHB1, PHGDH, PHLPP2, PIP4K2A, PITPNC1, PKD1,
PKN2, PKP4, PLXNA4, PMEPA1, PNKD, POLK, PPDPF, PPIG, PPM1E, PPP1R12A, PPP2R3A, PRDX5, PRKAG2, PRKDC, PRKRIP1, PRLR, PRPF40A, PRR11, PRR14L, PRRC2B, PRRC2C, PSMD2, PTBP3, PTCD3, PTGES2,
PTPN1, PTPRA, PTPRG, PXDN, RAB22A, RAB31, RACK1, RAD18, RAD21, RAD51B, RAPGEF1, RBFOX2, RBL1, RBMX, RCOR1, RERE, RFC2, RFWD3, RNF168, RNF216, RNGTT, ROBO1, RPL12, RPL13A, RPL14,
RPL15, RPL18, RPL21, RPL23A, RPL29, RPL3, RPL30, RPL31, RPL32, RPL37A, RPL6, RPL7A, RPL7L1, RPL8, RPLP0, RPLP2, RPP38, RPS11, RPS12, RPS14, RPS16, RPS17, RPS18, RPS2, RPS21,
RPS27, RPS27A, RPS6, RPS7, RPS8, RRBP1, RRM2, RRP1B, RSF1, RXRA, SACK1B, SAMD1, SAPCD2, SASH1, SCAF11, SCD, SCFD1, SCUBE2, SEC11A, SEC13, SEMA3C, SEMA4D, SERINC1, SERPINA3, SET,
SETX, SF3B3, SFTPA2, SGCG, SIDT1, SIK2, SIMC1, SKA2, SLC1A5, SLC24A3, SLC25A24, SLC25A3, SLC38A1, SLC44A1, SLC7A2, SLC9A2, SLC9A7, SMARCA4, SMARCA5, SMC4, SMURF2, SMYD3, SON, SP3, SPPL3,
SPTAN1, SREBF1, SRGAP2, SRRM1, SRRM2, SRSF4, STK24, SULF2, SYNE2, SYT12, TAC4, TAF4, TANC2, TAOK3, TASOR, TASP1, TBC1D9, TBCD, TBL1XR1, TCF3, TFDP2, TFF1, TGOLN2, THADA, THBS1,
THRB, TIAM1, TIMP1, TLE3, TMBIM6, TMEM150C, TMEM164, TMEM245, TMEM87A, TMSB4X, TMTC3, TNRC18, TNRC6B, TOB2, TOM1L1, TOP2A, TOPBP1, TPD52L1, TPI1, TPM3, TPT1, TRAM1, TRAPPC10, TRIM25, TRIM44,
TRIM56, TRIP11, TRPS1, TTC3, TTF1, TTF2, TUBB, TUBD1, TUSC3, U2SURP, UBE2J2, UBE3C, UBTF, UBXN7, UQCRH, USP1, USP6NL, USP9X, UTRN, VAV2, VPS13A, VPS35L, VPS53, VRK1, VSIG10,
WAPL, WARS1, WDPCP, WWOX, WWP2, XPO1, XRCC5, YIPF2, ZBTB4, ZDHHC12, ZFHX3, ZMYM4, ZMYND8, ZNF106, ZNF236, ZNF292, ZNF33A, ZNF367, ZNF518A, ZNF638, ZNF652, ZNF703
